Organism: Homo sapiens
Source: Harmonizome dataset NIBR DRUG-seq U2OS MoA Box Gene Expression Profiles
Set type: drug perturbation
Association: gene-drug perturbation associations by differential expression of gene following drug perturbation
Measurement: gene expression by RNA-seq

Increased expression (31):
RPLP2, ID1, CRYAB, FAU, C19orf33, ID3, RPS9, PHPT1, ARHGEF39, ATP6V0B, TIMP1, GSTP1, LGALS1, RPS5, TRIM56, TUBA1A, MCM4, CDPF1, RHOG, NDUFA11, RPS19, RPLP1, COX5B, RPS15, ROMO1,
RPL35, RPL28, RPLP0, TMBIM6, UQCR11, NDUFB7

Decreased expression (19):
HNRNPA2B1, CHAF1A, CALB2, FEN1, DNAJC5, HNRNPD, DHRS2, ACTN1, HNRNPAB, MSANTD3, TMED9, FUS, DHX9, TMSB4X, MCM3, ANP32B, KPNB1, EIF3B, UBE2C

Gene set: BC-80-FK74_1uM
Dose=1uM, Cyclopropylmethyl-[7-(5,7-dimethyl-benzo[1,2,5]thiadiazol-4-yl)-2,5,6-trimethyl-7H-pyrrolo[2,3-d]pyrimidin-4-yl]-propyl-amine, CRF1 Antagonists targeting CRHR1 (Novartis, 9845805)
Link: https://pubchem.ncbi.nlm.nih.gov/compound/9845805
